Gene set: BRD-K45400577
Species: Homo sapiens
Database: Harmonizome dataset LINCS L1000 CMAP Chemical Perturbation Consensus Signatures
Set type: small molecule perturbation
Association: gene-small molecule associations by differential expression of gene following small molecule perturbation
Measurement: gene expression by L1000 assay

Increased expression (263):
DDIT4, DDAH1, HMGCS1, KDM6B, PPP1R15A, NR4A1, CHIC2, DUSP5, TSC22D3, NAB2, XBP1, NR4A3, MAFF, TRIB1, TSC22D2, MAP2K3, GEM, THBD, ZFP36, FOXO3, ZNF473, HSPA6, BAG3, AHCTF1, YTHDC1,
EGR1, NDEL1, EPHA2, CDKN1A, HBEGF, FOS, STC2, BHLHE40, SLC3A2, RYBP, RRP12, RND3, IER2, PER2, NXF1, RAB7A, JUND, TUFT1, JUNB, IFRD1, FOSL1, CEBPB, NUP58, ATF3, EGR3,
YARS1, GDF15, PLAUR, PHLDA2, HERPUD1, NR4A2, RRN3, MNT, ATP2B1, ATG101, ZNF263, MCL1, ZNF408, ZBTB43, RNMT, JMJD1C, TMEM97, PIM1, SLC7A5, JMJD6, LDLR, CYP51A1, PRG2, KLF6, SIRT1,
MAFB, PHLDA1, UBB, ATF4, YRDC, DUSP6, GNL2, BCL10, PNP, ARG1, FOSB, HIVEP1, SREBF2, LRIF1, TNFAIP3, PELI2, RAE1, KLF10, PLVAP, CHORDC1, CNPPD1, ZNF410, MIR22HG, ARHGEF2, HBP1,
SLC39A14, JARID2, BTG1, BACH1, INPP5K, IGF2R, VEGFA, TSPYL2, RSRC2, RMC1, SARS1, HMGCR, TRIB3, MYC, UBAP1, NOL3, DNAJB4, ACBD3, SQSTM1, ASNS, ATP6V0C, HMOX1, GARS1, OGA, CD79A,
MARF1, WHR1, SDC4, SPAG9, AP5Z1, OCRL, BUD31, UPP1, ABL2, HNRNPH2, ADM, DNMBP, IL6, NAPA, UPF1, IER5, PRG3, RNF19B, MAFG, CRISP3, FOSL2, ICAM1, RGS16, YY1AP1, CEBPG,
RELB, EP300, KDM5B, GCC1, GTPBP1, TXLNA, GLA, EPX, CSRNP2, EIF3L, PPP2R2A, USP12P1, SEMA4A, CLC, IST1, TAX1BP1, IPPK, JAG1, PLEKHO2, TPD52L2, AFTPH, DNAJA4, RGS2, CXCL3, ZC3H12A,
PLXNA2, PLK3, BSDC1, DNAJB1, PPP1R10, SLCO4A1, SERTAD2, DUSP8, ARID5B, NFIL3, BRD2, NFKBIE, MAP1LC3B, CCL20, GMEB2, CRISPLD2, FAM53C, GPBP1L1, RIOK3, SLC12A2, SMOX, ZNF394, SPRED2, FBXW7, CLK4,
COQ10B, ACSL3, FLCN, SERPINH1, TERF2IP, FCN1, EDNRB, CLK3, SPATA2L, HSPA1A, DNAJB6, ELL, KLHL18, SLC2A3, FBXO7, STIP1, GADD45B, IER3, SHOC2, BRD4, SEC62, LIF, TBX3, SLC19A2, CCNA2,
TJAP1, TMEM151B, KRT9, NFKB1, UGDH, TLE3, CEMIP2, ADNP2, GOT1, HSPA9, SUSD6, ANKRD11, CRY2, SERINC1, PRKRIP1, DLX2, RNPS1, ZRSR2, DNAJB9, AHSA1, HSPA13, QSOX1, RFPL3, ZNF212, NMNAT2,
ALKBH1, WAC, KLF2, PFKFB3, SYF2, LAPTM4A, ITSN2, TOB2, GTPBP4, U2AF2, BIN3, AKAP17A, TRAF6

Decreased expression (171):
PSRC1 ANAPC1 BRD3OS CDCA3 POLA2 BUB1 MRPL17 SLC25A23 AMZ2 C3orf18 HADHA POP4 TASOR TDP1 PYCR3 PBK SEPTIN8 NUP37 ARMC1 CRYZL1 PSME1 TMEM177 CYBC1 RHOT1 MPI
NDUFA7 COA1 PRMT2 PSMB5 BLVRA VAMP5 FLT3LG NIF3L1 RBMX DARS2 OSGEPL1 BORA APOBEC3G AGK BOLA1 GNAL RAD54B ZKSCAN3 TMEM223 TWSG1 KPNA3 IFNG PRORP COQ3 FBN1
MRPL16 NABP2 ESPL1 NUDT6 CYC1 GTF2I SNX17 CASP6 ECI2 SUOX CLPP NUP107 APOO FASTKD1 DOLK LSM2 UQCRFS1 ORC2 SPDL1 RHOBTB3 POFUT1 COASY SNAPC3 LATS1 CCNB1
CD3G APEX1 LIPE GRAP2 EXOSC7 PMS1 ARL6IP5 ALKBH4 GINS1 MRPL58 TUBG1 SMARCE1 MRPS7 SNUPN ATP5IF1 RSAD1 PSMB9 DYNLT1 TIA1 TDRD3 LBR KIF20A ADA CREBZF URI1
WNT2B INCENP RCN2 ZMYM3 PRRX1 MTCH2 GBP1 ACTR1B CDKN2AIP OXLD1 GPR45 HTR1D TRIP10 DEPDC1 NAGLU CIAO1 SYNC NDUFAF3 SPTSSA DLAT DNAAF2 SMAD6 CCDC85B CBFA2T2 COQ9
DHX58 FKBP3 TMEM187 GADD45GIP1 MRPL3 AURKB AGBL5 PSMA1 MRAS KIFC1 ASPM TOP2A NAAA MUS81 SLC35E2B SCARA3 TRIM14 GEMIN6 DYRK2 RFXAP CCR5 B4GAT1 ATP5F1C NHLH2 ENTREP3
ASIC1 PUDP WNT7A GEMIN2 NMT2 FADD NCAPD3 CAND2 ACOT13 DHX32 XYLT2 SAC3D1 CCDC51 CASP8 GLT8D1 MTCL2 UBL4A LRFN3 S100A4 CBY1 MRPL34
